Set: Pravastatin-1200 mg/kg in Corn Oil-Rat-Liver-5d
Species: Rattus norvegicus
Database: Enrichr library DrugMatrix
Set type: genes differentially expressed in rat or human cells and tissues after a compound
Resource: https://ntp.niehs.nih.gov/drugmatrix/

Up-regulated or higher (288):
Vtn, Pecr, Mfn2, Psmb9, Mpnd, Cdk1, Bsg, Sec11a, Psme2, Chkb, Hmga2, Igsf11, Ptgr1, Col18a1, Fkbp11, Gstm1, Mrfap1, Comtd1, Hp, Asxl1, Trim28, Tprg1l, Copa, Atp6ap2, Pold4,
Hsd17b7, RGD1565157, Ssr2, Acaa2, Acsl3, Ppp2r1b, Fgf9, Msmo1, Minpp1, Nfe2, Ap2m1, Prelid1, Mrps12, RGD1563521, Atp5f1d, Acss2, Slc2a2, Usp5, Cfl1, Proc, Pgrmc1, Mrps5, Cd74, Use1, Rpl39,
Nherf1, Acta2, Tmbim6, Mif, Cyp17a1, Lrp11, Stard10, Pmvk, Akr1a1, Plin3, Rab11a, Ctsl, Srsf5, Pck1, Rack1, Rpl29, Crat, Cth, Rps6, Nipsnap3a, Srxn1, Ube2g2, Hprt1, Retreg1, Akr1d1,
Aacs, Vmp1, Ccng1, Emc3, Tuba1b, Vkorc1, Cdv3l1, Ntmt1, Egln1, Etf1, Hspb8, Ldhal1, C2, Pnpla2, Stmn1, Plpp2, Rps10, Cldn3, Copz1, Cyb5b, Ninj1, Xylb, Idi1, Ywhah, Popdc2,
Mvd, Tnfrsf12a, Pemt, Tmem97, Cpt1a, Rad23b, Tmem176a, Ifrd1, Atp5mc2, Eif4ebp1, Mat1a, Ahcy, Fbxw5, Anapc2, Hmgcs1, Aldh3a2, Epcam, C1qb, Sgta, Adora3, Nptxr, Fdft1, Hnrnpa1, Masp2, Nr1i2,
Iah1, Eif3g, Cavin3, Nedd4l, Herpud1, Dsp, Acly, Pkdcc, Cstb, Slc25a25, Nudt4, Tceal9, Slc38a2, Cd63, Slc22a1, Afg3l2, Scarb1, Apoe, Rps15, Psme1, Hmgcr, Fkbp1a, Orm1, Sc5d, Apoa5,
Pdia3, Ctsd, Mbl1, Snx5, Gstt3, Rpl12, Cyp7a1, Serf2, Cpn1, Ncln, Tubb4b, Tmem254, Calm2, Ebp, Cyp51, Lhpp, Spp2, RGD1561181, Hao2, Nsdhl, Rpl23, Ndufa5, Il6r, Pbld1, Wbp2,
Rps20, Rab5if, Rpsa, Hpn, Rps11, Ppcs, Hmgn1, Sult1e1, Anpep, Abcc2, Fabp2, G3bp2, Rpl10a, Rexo2, Csrp1, Acsm2, Vps51, Comp, Tsku, Tat, Pdlim1, Mvk, Guk1, Cxadr, Ldha,
Cope, Stap2, Mfsd2a, Nsun2, Mgmt, Cdkn1a, Ephx1, Bex3, Atp1b1, Nlgn2, Slc25a3, Ube2b, Slc22a18, Serpina3n, Npm1, Sptbn1, C1qbp, Smad5, Dusp3, Etnk1, Dpp4, Cox5a, Fads1, Perp, Fmo5,
Pgam1, Tmem14c, P4hb, Apoa1, Dhdds, Rps19, Sigmar1, Rdh11, Ctsf, Gng13, Adh1c, Ppp2ca, Pxmp4, Ebpl, Cyp8b1, Enc1, Slc3a2, Isyna1, Eif4a1, Vdac2, Tagln2, Lsr, Phlda3, Sdcbp, Secisbp2l,
Reep6, Npc2, Cops4, Smpd1, Hmgn3, Pabir1, Rbbp7, Col4a1, Dstn, Retsat, Stat3, Hnrnpk, Rcl1, Eef2, Dynll2, Clu, Mtus1, Rpl10, Ccl6, Timm13, Vdac3, Lss, Taldo1, Kcna2, Slc4a4,
Nme2, Tns1, Cltc, Tmed9, Plbd2, Gpnmb, Hmox1, Sephs2, Mrpl17, Sqle, Dohh, Myh9, Odc1

Down-regulated or lower (312):
A2m, Aadac, Aadat, Abat, Abca8a, Abcc6, Abhd14b, Acaa1b, Acadl, Acadm, Acadvl, Acat1, Acox1, Acp2, Acsl1, Acsl4, Adhfe1, Adi1, Adtrp, Agl, Akr1c14, Akr7a3, Alad, Alas2, Alcam,
Aldh6a1, Amacr, Amfr, Ammecr1l, Ang, Anxa1, Apcs, Apoa2, Apoc1, As3mt, Asgr1, Aspg, Atf3, Atp5f1a, Atp5f1c, Atp5mc1, Atp5pb, Avpr1a, Azgp1, Baat, Bcas2, Bckdhb, Bet1, Bkgd, Bola1,
C18h18orf32, C3, C9, Ca3, Ca5a, Canx, Carhsp1, Cd14, Cd302, Cdc50a, Cdo1, Cela1, Cept1, Ces1c, Cfi, Cideb, Cisd1, Clp1, Clpx, Cmbl, Comt, Cops9, Cox7b, Cp, Cpb2,
Creg1, Creld2, Ctsc, Cul3, Cxcl1, Cxcl12, Cxxc5, Cyb5a, Cyp1a2, Cyp2a2, Cyp2c11, Cyp2c22, Cyp2c6, Cyp2e1, Cyp3a18, Cyp3a23-3a1, Cyp4f6, Dcxr, Ddc, Decr1, Dgat2, Dhrs1, Dhtkd1, Dio1, Dpyd,
Dpys, Dynll1, Echdc2, Echs1, Eef1b2, Ehhadh, Eif2s2, Enpep, Enpp2, Ephx2, Esd, Etfb, F10, Fabp1, Fah, Fbp1, Fbxo9, Fcgrt, Fcna, Fetub, Fgb, Flna, Fmc1, Fmo1, Ftcd,
Fth1, G0s2, G6pc1, Gbe1, Gc, Gck, Gckr, Gclc, Gk, Gls2, Glul, Glyatl2, Gne, Gnmt, Gnpnat1, Grhpr, Grpel1, Gsta2, Gsta3, Gucy1b2, Hacd2, Hacl1, Hadh, Hal, Hibadh,
Hikeshi, Hmg20b, Hrg, Hsd17b2, Hsd17b6, HSD3B, Hspa5, Hspe1, Ibsp, Id3, Ier2, Il1rap, Il33, Insig2, Isca2, Itih3, Itih4, Ivd, Kank1, Khk, Pnp, Klkb1, Kmo, Kynu, Lamtor2,
Lcat, LOC685548, Lrp1, Lypla1, Macrod1, Manf, Maob, Map2k5, Mcee, Mdh2, Mlycd, Mrpl15, Mrpl18, Mrpl28, Mrps24, Mrps35, Msrb1, Mtarc1, Mtarc2, Mtch2, Mterf4, Ndufb11, Ndufb5, Ndufb8, Ndufv2,
Nfe2l2, Nfib, Nipsnap1, Nit2, Notch2, Nqo1, Nrep, Nudt7, Nupr1, Osbpl9, Osgin1, Otc, Pacc1, Pah, Pccb, Pdia4, Pfdn5, Pigr, Pklr, Plac8, Polr2g, Pon1, Pon2, Ppa1, Ppif,
Ppp1r3c, Prdx1, Prg2, Prkar1a, Prkd3, Prlr, Prodh1, Prodh2, Prph, Psma5, Psmb3, Psmb7, Psme4, Psmg1, Pttg1ip, Pxmp2, Pyroxd2, Rab38, Rarres2, Rbp1, Rcbtb2, RGD1564906, RGD1565889, Rida, Rnase4,
Rnls, Rpl32, Rpl6, Rps8, S100a9, Sccpdh, Scp2, Sdc2, Sdf2l1, Sdhb, Sdhd, Selenbp1, Serp1, Serpina3c, Serpina3m, Serpind1, Serping1, Slc10a1, Slc19a2, Slc25a20, Slc25a30, Slc27a2, Slc37a4, Slc38a3, Slc39a8,
Slco1a1, Slco2b1, Snrnp25, Sod1, Sparc, Spcs3, Srd5a1, Srsf11, Ssna1, St3gal6, Stac3, SULT1C1, Sult2a1, Tcp1, Tent2, Tgoln2, Tmcc2, Tmed2, Tmed7, Tmem150a, Tmem205, Tmem256, Tram1, Tspan12, Tst,
Txn1, Ugp2, Uqcrc2, Uqcrh, Urah, Urod, Usp3, Vegfa, Xpo7, Zfand6, Zfp36l1, Znrf1
